Silenced gene: PGAM2
Species: Homo sapiens
Database: CM4AI KOLF21J CRISPRi Gene Perturbation Atlas, Harmonizome

Up-regulated genes (215):
MPL NPIPA3 MSC UCN CYGB HERC5 CLDN9 FGR TMC2 UBE2I TGM1 CCDC17 LRRC36 CCR9 GK5 C5AR2 C1orf87 PRKD3 CCNI2 GPR150 DDN WFDC13 HTR1B RFNG EOMES
NSMCE4A NOTUM TRIM29 OVCH2 PTK6 NR1H4 PHACTR3 CD151 TAS2R41 IL1A APOA1 ZNF311 EHD1 CSTPP1 OR8A1 TMEM215 LPAR5 IL17B LPIN1 ANKRD30B WASHC4 ASRGL1 SDR16C5 PBOV1 TAS2R5
DNASE1L2 KCND3 CRYBB3 ASCL1 LANCL3 ADAD2 OR2T8 KLK12 MAPK11 LRRC14B CCNA1 TMPRSS7 AMDHD1 ATRX FER1L6 UPK3A COPS8 SLC24A2 GOLGA7B OR51I2 CNOT4 SERPINA6 LRRC43 OR9G4 SCRT2
RIMBP3C ANTXRL ZNF541 SLC44A4 GABRA2 SLC28A2 PLAA TTC29 VCX3B COMP ABCA8 NXNL1 CROCC2 CEBPE SLC25A52 OTOP2 PIK3R6 MPP4 DRP2 HLA-DQB2 KRTAP5-10 MYL10 FAM81B AGAP2 LMNTD2
MAP3K7CL SCRT1 LRRC56 TMPRSS15 ETFA ACTR2 SPAM1 COPZ2 TAF7L MEIOSIN TMEM68 BSND KLHL41 SNX10 HIC1 CTXND2 RAET1E NPTN XYLT1 OR10AG1 GPR151 CHRND IFITM5 DERPC GPR149
PHF24 IL2RB ERVFRD-1 TRIM55 FRK ENOPH1 RORA HCK PCDHGA3 SPHKAP ITPKA OR9H1 ONECUT3 STK39 GPR52 BCL2L11 ENGASE RAPSN SLC10A6 CD6 BTBD6 GEMIN7 TTC6 SNTN GJD4
PCDHA3 CD27 PRKAG3 ACP4 CDKAL1 VCX3A GALNT15 SMKR1 RMDN2 MCCC2 MEPE EPN2 SH2D1B LRRN4CL IQGAP3 ALOX5AP PRR15L PTH1R GNAL GREM1 KCNA7 LVRN ROM1 PDZD9 ARHGAP5
WDR53 OTP ECM1 PDGFD ARHGAP15 PTGDS TRIM50 LST1 GOLGA6L2 SMIM5 FADS1 C20orf204 GP5 TSSK4 RGS9BP ANXA10 ZNF596 NGFR CPED1 MB LRP5 IGFBP4 PGC VSTM1 LARGE1
NKX6-1 FAM209A RSPH10B KCNE1 CYBA RAB3IP SFN SAMD5 KLF3 EXOC3L4 KCNMA1 SULT2A1 EDN2 PLA2G4E TFEC
